FZD6
Homo sapiens, CM4AI KOLF21J CRISPRi Gene Perturbation Atlas, Harmonizome

Up-regulated genes (203):
TTPAL, NPIPA8, ZBTB12, ACKR1, MARVELD1, EZHIP, DNAAF1, TSPAN19, TF, SLC27A1, PARS2, THEMIS, EDN3, CACNG2, CDH19, ALB, ANGPT1, PCDHA8, GMNC, NCAN, IL1R1, LRRN4CL, RSPH4A, PEAR1, OLIG3,
NSMF, FAM111A, EXTL1, ZNF843, ZCWPW1, DHX40, PCDHGA3, CACNA1S, C2orf80, AKAP3, FAM90A26, IL18R1, HIGD1C, FKBP1C, AICDA, CSF1R, GUCY1A1, NPAS4, CALHM5, VIT, C8orf48, GLI2, ACADL, OR5P3, OR10A3,
TRARG1, AMN, C1QTNF9B, ZNF436, SIX6, MS4A15, LYNX1, IGF2, KRT23, THRSP, ECM1, ZPBP, CHADL, EHMT2, TMEM132C, NT5C3A, IL6, ASPA, MYCT1, TLCD1, GFY, URAD, CHRDL2, GALP, OPALIN,
G6PC2, CDKN2B, HSD3B7, ANKRD36C, SPRTN, SOX18, NINJ2, ZNF516, DIPK1C, CACYBP, ZNF705B, CCDC198, NT5DC4, SHISA9, AVPR2, WDR91, NDST4, PIWIL3, NPFFR1, ANGPTL6, TTLL2, LY96, MOV10L1, ITGA10, RBM42,
SLC22A7, THSD8, MCFD2, COXFA4L2, PF4V1, FOLR1, AMER2, SLC23A3, TAS2R13, DISP2, U2AF1, PTCRA, DLX1, KCNA7, ANKRD2, TESPA1, LYZL4, SCNN1B, OR52N2, FRMD7, HACL2, SRI, OVOL1, TPPP2, OR6F1,
INTS2, FOXI2, TMEM106A, MYLK2, DOK2, WDFY4, TAX1BP1, LRRC31, GPR52, PRKAR1B, RNF39, ZNF683, GCH1, CFAP418, KLF2, CCP110, UBXN8, EMX2, FGF9, IL12B, NME5, FAM135B, ZC3H11D, WFDC6, CSRP3,
QRFPR, ODAPH, FAM228A, PSCA, PRSS54, IL1B, ACOT11, SYT15, RNF24, CFI, H4C15, SYCP2, ANKRD13B, PRRX1, PLEKHS1, LEMD1, DNMT3L, CYS1, SLC26A9, CSF3, CSNK2A2IP, CD34, MOS, CHI3L2, MPST,
SLC5A7, DQX1, UBE2Q1, MUCL3, CPNE6, TDRD6, ALOXE3, KCTD9, ZNF703, SPHK1, AAMP, FAM9C, FAM240A, HMX3, STK39, PDZD4, VWA7, FAM180A, TBC1D10C, SBDS, H2AC6, RFC5, TUBGCP2, HAND1, LRRN1,
STIM1, MISP, FBXO3
